Naloxone
Homo sapiens, Enrichr library LINCS L1000 Chem Pert Consensus Sigs

Set type: genes differentially expressed after treatment with a drug or compound
Resource: https://maayanlab.cloud/sigcom-lincs/#/Download

Up-regulated or higher (248):
PTPRK, ZBTB20, JPT1, CYP4A11, DMD, GAS2, FABP5, MYH8, GAS1, DLC1, KIF23, TNNC2, LDB2, ANOS1, CSRP2, LYPLA1, MTERF3, ABHD10, DPYD, ALCAM, RARRES2, MYL2, CLTC, ECHDC3, TDO2,
RFTN1, HSPB8, NUP160, ID1, COL5A1, HOXB6, NUP62, CCNA2, TRIP10, HOXB7, TGS1, NUSAP1, GSTA1, MRPL15, KRT13, MET, C9, HAS2, CRYM, CSRP3, ERBB4, ARL6IP1, SLC4A4, TNNC1, CCL17,
SMAD1, PLEK2, ASPN, ITGBL1, ZNF185, HSPA8, ATP6V1D, NUDT11, LPL, TNNI1, GSPT2, UMPS, S100A2, DCN, FLRT3, BHMT, GTSE1, KLHL41, BIRC5, ITPR1, DAPK1, RIDA, HMGN3, USP7, EFEMP1,
RELN, SHCBP1, CLINT1, TSPAN8, MYBL1, IMPA1, NXN, TMPO, RNGTT, BICC1, SMPX, CARMIL1, KIF20A, NETO2, ABCC4, EFR3A, LRRC17, HOPX, CAVIN3, GEM, OGN, SLC38A4, FEN1, PTPN13, LUM,
CHP1, FMO3, CYB5A, PUDP, HAT1, HS3ST1, MSMB, GLO1, MRTFB, NR2F1, KMO, AK1, ACTA1, DNAJA1, GOT2, SLC25A46, PTDSS1, MRPS2, CSTF2T, SULT1C2, DLGAP5, KIF11, CTNND1, CCL22, FGFR3,
PPP1R3C, PLEKHA5, EIF5, CYCS, MOXD1, MCM5, SMC2, CCDC198, TNNI2, NFATC3, MEOX2, ADO, MRPL20, COX16, ADI1, DIPK1A, SNRNP25, PHLDA1, SDS, FPGS, DPYS, CARHSP1, DCXR, BIN1, DKK1,
ECI2, PLK1, GUCY1A1, IFIT1, C7, SLC1A1, C6, CFHR4, STAP1, CYP2C8, TOP2A, CDK1, TOP1, CD59, CENPN, MME, TMSB15A, DLD, IDH3A, CCND1, DNAJA3, SKP1, F9, TUBB, BEX3,
DEPDC1, KNG1, FXYD1, PENK, FBLN1, CRP, AUTS2, HMGCS2, MYL1, FZD2, TUBB6, TNNT1, MYBPC1, LRRN3, ETNPPL, BPHL, P3H2, ABCD3, ABCC3, NLRP2, CKM, EDNRA, CD58, MAT2B, RRS1,
SOX11, MEST, ABHD2, RRM1, SLN, SNRPB, ANXA10, PBK, ATXN10, PMM2, PKIA, LAMP3, RXRA, CH25H, FCN3, GSPT1, ANO1, ALDOB, TTN, SHB, ID3, TGM2, DAB2, ISOC1, CCNF,
JCHAIN, RRAS2, ADH1B, EGR2, XPO7, TWIST1, AFM, ITGA6, NCAPH, NUDT4, FMO2, RMI1, SUV39H1, CYP4B1, MTHFD1, PITPNB, HPGD, HSPH1, PODXL, GINS2, LY6E, ALDH5A1, NUP85

Down-regulated or lower (242):
ABHD4, ABLIM1, ACKR3, AFP, AKR1B10, AKR1C1, AKR1C3, ANKRD11, APOD, ASNS, ASS1, ATF3, ATP6V0E2, AZU1, BID, BRD2, BTG1, C1QB, CALML5, CCDC92, CCL20, CCNA1, CCNB1IP1, CCNL1, CD163,
CD177, CD3D, CDK6, CDKN1A, CEBPB, CEBPG, CFD, CHGA, CHKA, CHP2, CITED2, CLC, CLCA1, CLDN3, CLDN4, CLEC2B, CLEC3B, CLGN, CLIC4, CNIH4, COL15A1, COMP, CORO1B, CPE, CPM,
CRABP1, CRABP2, CRKL, CSNK2A2, CSRP1, CST6, CXADR, CXCL1, CXCL2, CXCL3, CXCL8, CYBA, DDIT3, DDIT4, DEFA4, DHCR7, DHRS2, DNAJB9, DNAJC6, DPM3, DUSP5, EDN3, EFNA1, EIF1AY, EIF2D,
EIF4G1, ELANE, ENAH, EPCAM, EPHX1, ERP29, FADS1, FADS2, FCER1G, FCGBP, FNDC3B, FOS, FOSB, G6PD, GAB2, GABRE, GADD45B, GAS6, GBP2, GDPD3, GGPS1, GNAI1, GPC3, HBB, HEBP2,
HERPUD1, HHEX, HK2, HMOX1, HOOK2, HP, HSPA6, ICA1, ICAM1, IER5, IGFBP2, IGFBP5, IGSF1, IL6, IL6R, INAVA, IPO13, ISYNA1, JUND, KDM5D, KLF4, KLHL24, KLK6, KRT19, KRT20,
KRT23, KRT7, KYNU, LAMB3, LCK, LCN2, LIPG, LTF, LYZ, MAGEA3, MAP1LC3B, MAPKAPK5, MCF2L, MCUB, MEP1A, MFAP5, MFSD1, MGP, MGST3, MLXIP, MMP1, MMP15, MPO, MS4A3, MT1H,
MT1M, MUC2, MYO1D, NBPF10, NCAM1, NDRG1, NFIL3, NPC2, NPDC1, NSG1, NTRK2, NTS, NUPR1, NVL, OLFM4, P2RX4, PCK2, PCSK1, PDZK1IP1, PEG3, PHGDH, PIK3IP1, PIP, PLAT, PLOD2,
PPP1R15A, PRAME, PRDX2, PRG2, PRTN3, PTPRN2, PTX3, PYCARD, QPCT, RAB32, RAD9A, RARRES1, RASA4, RCAN1, RETSAT, RFX5, RGS10, RGS16, RHOB, RNASE1, RNASET2, RPS4Y1, RPS5, RSRC2, RSRP1,
S100A12, S100A14, S100A8, S100A9, S100P, SAT1, SCD, SCG5, SCGB2A2, SCPEP1, SELENOP, SERPINA1, SERPINB2, SERPINF1, SFRP1, SIDT2, SKAP2, SLC24A3, SLC26A3, SLC38A1, SMIM7, SQLE, SQSTM1, SSR4, STAR,
TBC1D31, TCTA, TGFA, TNFAIP3, TRH, TRIB2, TSC22D3, TSPAN7, TXNL4B, UCP2, VAMP1, VAT1, VEGFA, VILL, VLDLR, VPS28, WSB1
